# CRCGN010_HEPG2_24H:A03

Organism: Homo sapiens
Source: Harmonizome dataset Carcinogenome Chemical Perturbation Carcinogenicity Signatures
Set type: small molecule perturbation
Association: gene-small molecule perturbation associations by differential expression of gene following small molecule perturbation
Measurement: gene expression by L1000 assay

DMSO perturbation at 24 h in HEPG2 (Carcinogenome)

Increased expression (43):
- MYLK (myosin light chain kinase)
- CIAO3 (cytosolic iron-sulfur assembly component 3)
- NOSIP (nitric oxide synthase interacting protein)
- CSK (C-terminal Src kinase)
- CXCL2 (C-X-C motif chemokine ligand 2)
- P4HTM (prolyl 4-hydroxylase, transmembrane)
- NR1H2 (nuclear receptor subfamily 1 group H member 2)
- PLCB3 (phospholipase C beta 3)
- UBQLN2 (ubiquilin 2)
- INPP4B (inositol polyphosphate-4-phosphatase type II B)
- CARMIL1 (capping protein regulator and myosin 1 linker 1)
- DNAJB2 (DnaJ heat shock protein family (Hsp40) member B2)
- MAP7 (microtubule associated protein 7)
- ABHD6 (abhydrolase domain containing 6, acylglycerol lipase)
- TIMM17B (translocase of inner mitochondrial membrane 17B)
- PPARG (peroxisome proliferator activated receptor gamma)
- LPAR2 (lysophosphatidic acid receptor 2)
- PEX11A (peroxisomal biogenesis factor 11 alpha)
- GPER1 (G protein-coupled estrogen receptor 1)
- CEP57 (centrosomal protein 57)
- GSTZ1 (glutathione S-transferase zeta 1)
- PRR15L (proline rich 15 like)
- CDC45 (cell division cycle 45)
- NVL (nuclear VCP like)
- SOCS2 (suppressor of cytokine signaling 2)
- ANO1 (anoctamin 1)
- CEMIP2 (cell migration inducing hyaluronidase 2)
- MAPKAPK5 (MAPK activated protein kinase 5)
- TBP (TATA-box binding protein)
- AXIN1 (axin 1)
- MEST (mesoderm specific transcript)
- CYCS (cytochrome c, somatic)
- FCGRT (Fc gamma receptor and transporter)
- TSPAN13 (tetraspanin 13)
- BCL7C (BAF chromatin remodeling complex subunit BCL7C)
- UFM1 (ubiquitin fold modifier 1)
- SATB1 (SATB homeobox 1)
- LOC122526780 (uncharacterized LOC122526780)
- SLC25A1 (solute carrier family 25 member 1)
- PXMP2 (peroxisomal membrane protein 2)
- GRWD1 (glutamate rich WD repeat containing 1)
- THAP7 (THAP domain containing 7)
- HSPBP1 (HSPA (Hsp70) binding protein 1)

Decreased expression (36):
DNM1L, FBXL12, OXA1L, ZMIZ1, ST6GALNAC2, ATP6V1D, CCNB2, SLC25A13, TLR4, PCNA, LDHD, TSEN2, HERPUD1, TRIB3, DNAJA3, DHRS7, TARBP1, ITGB1BP1, YME1L1, CCDC86, TM9SF2, HMG20B, DDIT4, BDH1, GNAS,
PKIG, ZNF274, PPP2R5E, SQSTM1, CHEK1, AURKA, TWF2, ERBB2, TRIB1, CDK2AP1, MDH1
